Set: PTEN_KD_GDS2958_101_human_SKBR-3 MAMMARY ADENOCARCINOMA cell line
Species: Homo sapiens
Database: Harmonizome dataset GEO Signatures of Differentially Expressed Genes for Gene Perturbations
Study: GDS2958
Link: http://www.ncbi.nlm.nih.gov/geo/query/acc.cgi?acc=GDS2958
Set type: gene perturbation
Association: gene-gene associations by differential expression of gene A following perturbation of gene B
Measurement: gene expression by microarray

Increased expression (287):
AADACP1 ACAP2 ADGRA1 ADH5 ADK ADRA2A ALG12 ALOX15 ALOX5AP ANGEL2 ANKRD19P ANKRD35 APELA ARHGEF38 ASMT ASPN B3GAT1 BCAP31 BCOR BLOC1S6 BUB1B C1QTNF2 CARD9 CARTPT CDKN2AIP
CENPE CEP85L CFLAR-AS1 CHAF1B CHRNB4 CHSY3 CMKLR2-AS CNDP1 CNOT6 CNP CNR2 CNTNAP4 COL23A1 COXFA4 CPTP CRISP2 CRPPA-AS1 CSN1S1 CTDSP1 CXXC1 CYP26A1 DCAF12 DHRS7C DIRAS3 DISC1FP1
DLK1 DLL4 DPH2 DPM3 DUSP26 DVL1 DYNC2H1 EEF1D ENTPD3-AS1 ERCC6L2 ESRG EVI5L FAM13C FAM187B FAM221B FAM223A FAM47B FAM81B FASTKD2 FGF10 FNDC1 FUNDC1 GAFA1 GALNT8 GFUS
GNL2 GPR158 GRINA GRSF1 GUCY1B2 HAND2 HGC6.3 HNRNPU HOXD-AS2 HSD17B8 HSD3B2 HSF5 HTN1 HTR1F ICE2 IFNA17 IFNA2 IFNA6 IGSF21 IL15RA INHBE INSL6 INSYN2A IQCE IQCF4P
IQUB IRF3 JMJD8 KCNA1 KCNJ16 KCNK12 KCNT2 KIR2DL4 LANCL3 LARGE1 LEF1 LIMCH1 LIN28B LINC00242 LINC00290 LINC00487 LINC00619 LINC00862 LINC00911 LINC00924 LINC01018 LINC01087 LINC01165 LINC01310 LINC01516
LINC02860 LINC02880 LOC100131860 LOC100240728 LOC100272217 LOC100287576 LOC100288721 LOC100506016 LOC100506172 LOC100506405 LOC101926944 LOC101927292 LOC101927495 LOC101927709 LOC101928002 LOC101928417 LOC101928622 LOC101929406 LOC101929524 LOC157503 LOC283454 LOC283731 LOC284294 LOC285300 LOC340340
LOC400756 LOC414300 LOC642852 LOC653160 LOC653602 LOC728805 LPIN1 LRP1B LSM5 LYPD5 MAEL MAN1A2 MBLAC1 MFSD11 MIR100HG MIR3663HG MOB1A MRLN MROCKI MRPS14 MSRB2 MYO18B NADK2-AS1 NAPSA NBN
NCAN NDUFAF4 NKAIN3 NKX2-1-AS1 NKX6-2 NLRP5 NMRAL2P NRAV NTRK1 NUDC ODAD2 OR10H2 OR1A2 OR7E24 OR8D2 OXNAD1 PACRGL PAPOLA PCDHB5 PCDHB7 PDZD9 PEF1 PEG3-AS1 PI4K2B PLD5
PNLIPRP3 PNP PPAN PPP3CB PPTC7 PRDM2 PRKAG2-AS1 PRR9 PSMB10 PSMC3IP PUS10 PVALB RAB11FIP3 RAB5C RASA1 RASL12 RBM20 RDH14 RFPL3S RPS19 RPS6KA2-AS1 RRH RSPH4A SCNN1G SCO1
SCP2D1-AS1 SEMA6A SERPINB9P1 SERPIND1 SETD7 SFMBT1 SFTPD SH2D1B SHANK2-AS2 SIT1 SKIL SLC18B1 SLC26A9 SLC40A1 SLC9A7 SNCAIP-AS3 SNRPD3 SPATA12 SPCS1 SPESP1 SPINK7 SPRY3 SPTA1 SSBP3-AS1 ST6GAL2
STYXL2 SYT16 SYT2 TAC1 TAF5LP1 TAS2R38 TECRL TEKT3 TENT5D TK2 TMBIM4 TMEM178B TMEM31 TMEM51 TRAK2 TRIL TRPC5 TSPAN1 TTC21B UGGT1 UNC45B USP6NL VAV1 VILL VN1R2
VPS33B WBP11 XRN1 ZCCHC10 ZIK1 ZMAT4 ZNF100 ZNF280A ZNF423 ZNF595 ZNF610 ZNF672

Decreased expression (189):
ACAN ACTR10 ADAR AHSP AKR1D1 ALKBH6 ALPP ANGPT4 ANKRD18A ANKRD30A ANKRD36B ANXA4 APLP2 ASB7 ATP2B2 ATP6AP1 ATP6V0B AZIN2 BLZF1 BRI3 C2CD4A CADM4 CAMK2D CAMLG CAP2
CBX4 CCDC160 CCDC3 CD1C CENPB CETP CHCHD5 CHD3 CLMN COL24A1 CRYZL1 D21S2088E DAZAP1 DCAF12L2 DDX1 DDX25 DDX5 DHX9 DIABLO DIPK1B DIS3 DNAJA2 DNAJB9 DPH6-DT DRC5
DUSP16 DUSP19 DUSP8 EFHB EFR3A EPHA8 ERCC5 ESCO2 FAM168A FBXW4P1 FCGR2A FER1L6-AS1 FH FLJ21408 FOXI1 GALNT9 GJB2 GLB1 GMCL1 GNAT3 GNG11 GNS GOLIM4 GRHL3 GRK2
HAAO HAO1 HNRNPM HNRNPR HSPA4 IFNA21 IFT38 IGLV@ IL6ST INSC KLLN KRI1 KRTAP4-7 LIMK2 LINC00654 LOC100128727 LOC100505776 LOC100506071 LOC101927027 LOC101927735 LOC101928298 LOC101928861 LOC101929154 LOC101929570 LOC101929657
LOC113230 LOC439933 LOC554206 LOC642776 LPGAT1 MAN2B2 MEPCE MEPE MINAR1 MRPL45P2 MT-CO3 MTCH1 MTHFD1 MXRA8 NAA35 NBEAL2 NCAPG2 NDEL1 NDST3 NIFK NSMCE3 OGFR ORC4 OSBPL2 OST4
P2RY8 PCF11 PDCD2L PDLIM7 PIK3IP1-DT PLEKHA8P1 PMS1 POU5F1P4 PPFIA3 PPFIA4 PSMB9 PSMD10 PTAR1 RAB40C RACGAP1 RACGAP1P1 RAD21 RAG2 RBM34 RC3H2 RIMBP2 RNF183 RPL27 RSL24D1 SASH3
SCGB3A2 SH3GL3 SHISA3 SIX2 SLC25A38 SLC2A8 SLC6A16 SNAP47 SNX17 SNX2 SPCS3 SPDEF SPRR2C SRD5A1 SSPOP STARD10 TAS2R10 TAX1BP1 TBK1 THAP4 TIGIT TMEM26 TRMT112 TSLIG3C TTC9B
UBAP2L UBE2D2 UIMC1 UPK1A UTS2B VPS16 WDR24 WT1-AS ZFX ZMYM4 ZNF101 ZNF575 ZNF675 ZXDA
